# Genes Up-Regulated In CAG Length-Dependent Proteins In 6 Mon Mouse Striatum PMID26900923

Organism: Mus musculus
Source: Enrichr library HDSigDB Mouse 2021
Set type: gene signatures collected for Huntington's disease research
Resource: https://www.hdinhd.org/

Genes (712):
Abca2, Abcb6, Abce1, Abcf2, Abhd4, Abhd6, Ablim1, Acad8, Acad9, Acadl, Acadm, Acadsb, Acadvl, Acbd3, Acot1, Acox3, Acsf2, Actl6b, Actr10, Acy3, Adam10, Adar, Adgra1, Adnp, Adprh,
Agpat4, Agps, Ahcyl2, Ahi1, Ahsa1, Akap12, Alb, Aldh1b1, Alpl, Amacr, Anapc15-ps, Anln, Anp32b, Anxa5, Apoa2, Apoc3, Arf3, Arhgap17, Arhgef10, Arl1, Armc8, Armcx2, Armcx3, Arpc1b, Arsa,
Arsb, As3mt, Ascc1, Asl, Asph, Atad1, Atat1, Atl3, Atp11a, Atp11c, Atp6ap2, Atp8a1, Atp9a, Atrx, Atxn10, Avl9, AW551984, B3gat3, Bcap31, Bcas1, Bicd2, Birc6, Bnip2, Bphl, Brd3,
Btf3, Cachd1, Cacna2d1, Cacul1, Cald1, Capzb, Carhsp1, Cast, Ccdc136, Ccdc51, Cd44, Cdc42bpa, Cdc42ep1, Cdc50a, Cdkn1b, Cep170, Cep97, Chd3, Chdh, Chmp2b, Chrm2, Ckap4, Clcc1, Cldn12, Clic4,
Clic6, Clip3, Clmn, Clybl, Cmbl, Cmpk2, Cnnm1, Cnnm3, Cnot3, Cnpy4, Cntn6, Cog4, Cog5, Commd5, Commd7, Commd8, Commd9, Copa, Copb2, Copg1, Coq10a, Coq5, Coq7, Cpd, Cpox,
Cpq, Crip1, Crk, Crtac1, Csde1, Cstf1, Ctif, Ctps2, Ctsa, Ctsb, Ctsf, Cyb5r1, Dazap1, Dcaf5, Dcaf8, Dcx, Ddah2, Ddx1, Ddx21, Ddx46, Ddx6, Dennd5a, Depdc5, Dgkg, Dhrs1,
Dhrs4, Dhx36, Dhx57, Dis3, Dlg5, Dmwd, Dnajb2, Dnm1l, Dock11, Dock5, Dock9, Dpf2, Dpp7, Dpy30, Dpysl3, Dpysl4, Drap1, Dus3l, Dusp15, Dusp23, Dync1li2, Dync2h1, Ebna1bp2, Echdc2, Echs1,
Eci3, Edc3, Eef1d, Eef1e1, Eef2, Eif3b, Eif3g, Eif3i, Eif4a2, Eif4g3, Eif4h, Eif5b, Eif6, Elapor2, Elavl2, Elavl4, Elp2, Elp3, Elp4, Eml1, Eml2, Eml6, Enpp1, Enpp6, Eps8l2,
Erap1, Ermn, Ewsr1, Exosc8, Faah, Faf1, Fah, Fam120b, Fam120c, Fam169a, Fam185a, Fam3c, Fam98b, Farsa, Farsb, Fbxo10, Fbxw11, Fcho2, Fgf1, Fhl1, Fkbp3, Flot1, Fnbp1, Fndc3a, Folh1,
Frmd4a, Frmd5, Fsd1l, Fubp1, Fubp3, Fxn, Fxr1, Gaa, Gabra1, Gabrb1, Gad1, Gad2, Galk1, Galm, Galnt1, Gar1, Gatb, Gca, Gcdh, Gcn1, Gdap1, Gemin5, Gfm1, Gga1, Ggt7,
Gigyf2, Git2, Glb1, Glg1, Gm2a, Gmps, Gnao1, Gng11, Golga4, Golga7, Golgb1, Gpalpp1, Gpd2, Gprasp1, Gprasp2, Gprin1, Gpsm1, Grid2, Grk2, Grm7, Gspt2, Gss, Gsto1, Hacl2, Hadha,
Hadhb, Hap1, Hcfc1, Hdlbp, Hectd4, Hexa, Hmgcs2, Hmgn5, Homer2, Hp1bp3, Hsd17b11, Hsd17b4, Htatsf1, Igf2r, Ighg1, Ighmbp2, Ildr2, Ilf3, Ilkap, Inpp5f, Insc, Ints7, Ipo8, Isoc1, Itch,
Ivd, Jam2, Jam3, Katnal1, Kcnd3, Kcnip4, Kctd2, Keap1, Kif21a, Kif2a, Kif5b, Kndc1, Kti12, L2hgdh, Lap3, Larp6, Lcp1, Lgmn, Lipe, Llgl1, Lman2l, Lmf1, Lmln, Lmna, Lmnb1,
Lmnb2, Lnpep, Lrp1, Lrpprc, Lrrc57, Lrrfip1, Lsm14a, Lsp1, Ltn1, Luc7l3, Luzp2, Lyrm1, Lztfl1, M6pr, Macf1, Macrod1, Mag, Maged2, Map2, Map4, Map7d2, Mapk3, Mars1, Mblac2, Mbnl1,
Mboat2, Mccc2, Mecp2, Mecr, Metap1, Metap2, Mien1, Mindy1, Mindy2, Mllt11, Mon2, Mpc1, Mpdz, Mpp7, Mpst, Mri1, Mrpl10, Mrpl11, Mrpl13, Mrpl14, Mrpl16, Mrpl19, Mrpl39, Mrpl4, Mrpl45,
Mrps33, Msh6, Msi2, Msto1, Mta3, Mtcl3, Mtdh, Mtmr6, Mtor, Mvp, Mybbp1a, Mycbp2, Myh14, Myl6b, Myo1c, Myo1d, Nabp2, Nacad, Nacc2, Naga, Nagk, Nbas, Ndc1, Nde1, Ndrg1,
Nek7, Nelfa, Nelfb, Nisch, Nkiras1, Nln, Nol3, Nova1, Nploc4, Npm1, Nsd3, Nt5c2, Nudt12, Nufip2, Nup107, Nup54, Nup88, Ogfod2, Os9, Osbpl1a, Osbpl6, Osbpl9, Otud7b, Oxsm, Oxsr1,
Pa2g4, Pabpc1, Pabpc4, Pacs2, Pafah1b3, Pak3, Palmd, Pam, Paox, Patj, Pcbd2, Pcdh10, Pck2, Pcm1, Pcnp, Pcsk1n, Pdcd4, Pdk1, Pepd, Pex14, Pfas, Phldb1, Phyhipl, Pigg, Pik3r1,
Pitrm1, Plaat3, Plcb4, Plekha1, Plekhg1, Plin3, Plrg1, Pls1, Pls3, Plxnb2, Plxnb3, Pmm2, Pnpo, Pogz, Polr2a, Pon2, Pop1, Ppil2, Ppil3, Ppip5k1, Ppox, Ppp1r21, Ppp1r3f, Ppp2r1b, Ppp4r1,
Prepl, Prkdc, Prkg1, Prkra, Psap, Psat1, Psmb1, Psmb6, Psmb7, Psmc2, Psmc5, Psmd1, Psmd13, Psmd6, Psme1, Psme2, Psme3, Ptbp1, Ptpdc1, Ptprn, Ptprn2, Ptprz1, Pum1, Pycr2, Pygm,
Rab11fip5, Rab21, Rab22a, Rab27a, Rab31, Rab3gap1, Rabepk, Rabgap1l, Ralgapa1, Ralgapb, Ralyl, Ranbp3, Ranbp6, Rasa3, Rasgrf1, Rassf8, Raver2, Rbbp9, Rbm10, Rbm3, Rbm6, Rcc1, Rdh11, Rdh13, Rdx,
Rictor, Rims2, Rit2, Rmnd5a, Rnf114, Rnf14, Rnmt, Rnpep, Rock1, Rpa3, Rpl23, Rpl30, Rpl31, Rpl36a, Rpl5, Rpl7, Rpl7a, Rps12, Rps17, Rps24, Rps27, Rps4x, Rrbp1, Rsf1, Rufy1,
Rufy2, Rybp, S100b, Sae1, Samd4b, Sart1, Scaper, Scarb2, Scg2, Scg3, Scg5, Scpep1, Scyl2, Sdf4, Sdr39u1, Sec23b, Sec63, Serbp1, Sestd1, Sh3bgrl, Sh3glb2, Shank1, Shank2, Shmt2, Sirt2,
Slc12a2, Slc16a7, Slc25a13, Slc25a18, Slc27a1, Slc38a1, Slc3a2, Slc4a8, Slc7a5, Smc3, Smchd1, Smg7, Smg9, Smpd2, Smpdl3b, Sms, Snd1, Snrpa1, Sntb1, Snx1, Snx12, Snx17, Snx30, Snx32, Snx6,
Snx7, Sort1, Spats2l, Spin1, Spryd3, Spryd7, Sri, Srp72, Srsf6, Ssb, Stambpl1, Stard5, Stat1, Stat5b, Stau2, Stk4, Ston2, Stxbp6, Suclg2, Sumf2, Sv2a, Syt5, Taf15, Tanc1, Tbca,
Tbcd, Tceal5, Tcf25, Terf2, Tfg, Tgfb1i1, Timp2, Tjp2, Tln1, Tm9sf4, Tmem63b, Tmppe, Tnr, Tnrc6b, Tns3, Tomm34, Top2b, Tor1aip1, Tpd52l2, Tpm3, Tpm4, Tpp2, Tprn, Trim28, Trim32,
Trip12, Triqk, Trmt2a, Trmt5, Tsn, Tsnax, Tspan15, Ttc3, Ttc39c, Ttc5, Tut1, Txnrd1, Uba2, Ubap2, Ubap2l, Ube2e3, Ublcp1, Ubr1, Ubr3, Uckl1, Uevld, Ufl1, Urod, Uros, Uso1,
Usp11, Usp14, Usp30, Usp54, Vamp7, Vat1, Vezt, Vim, Vipas39, Vldlr, Vps26c, Vps33b, Vps37a, Wdr19, Wdr35, Wdr43, Wdr6, Wdr77, Wdr91, Wwp2, Xiap, Xpo5, Xrcc1, Xrcc5, Yap1,
Ybx1, Ydjc, Yes1, Zbtb20, Zc2hc1a, Zc3h11a, Zc3h4, Zdhhc20, Zfr, Zmpste24, Zw10, Zyx

Study: PMID:26900923
